Set: Canagliflozin_NCI-H1792
Species: Homo sapiens
Database: Harmonizome dataset Tahoe Therapeutics Tahoe 100M Perturbation Atlas
Description: Canagliflozin perturbation in NCI-H1792 cell line (Tahoe Therapeutics)
Set type: drug perturbation
Association: gene-drug perturbation associations by differential expression of gene following drug perturbation
Measurement: gene expression by RNA-seq

Increased expression (100):
IGFBP3, GRB10, SOD2, GPRC5A, CXCL8, HSPA5, ITPR1, ABCA1, PCBP2, ATP13A3, UBC, VIM, HNRNPA1, FN1, PABPC1, KDM3A, MEF2A, WAC, FAM13A, ZFAND3, LDHA, PTGS2, FAM20C, EIF3B, PID1,
RBPJ, HSP90AB1, WSB1, CAMK1D, FLNB, HILPDA, ANKRD11, FHIP1A, FNDC3B, CALR, ADD3, RAB1A, NGLY1, RICTOR, EEF2, PPP1R15A, LOX, DNER, CNOT2, KMT2C, OXSR1, MCL1, RABGEF1, DOCK5, RUNX2,
UBE2H, SERPINE1, CD109, USP3, SERPINE2, COPA, AHNAK, OGA, RIOK3, KANSL1, VMP1, DYNC1H1, SETD5, ACTR3, PFKP, SPAG9, DLG1, MRPS6, STRN3, PDK3, KCMF1, LMAN1, MKLN1, PIK3C2A, BHLHE40,
HELZ, RAI1, YME1L1, RAP1B, PTPN12, SEC23A, PICALM, FTH1, SIK3, HSPD1, UBR5, HOOK2, MARS1, COG5, UBA6, SND1, IGF2BP2, CSDE1, AAK1, ATP2C1, PKM, SCD, ARF4, KCNMA1, MYO1B

Decreased expression (100):
MT2A, AKAP12, EFNA5, GAPDH, ELL2, CD44, RPS2, SIPA1L1, ITGA2, NDRG1, SMAD3, GFPT2, PITPNC1, HSP90B1, CD55, CDCP1, RPS6, ARHGAP5, IMMP2L, OSMR, NR3C1, RAD51B, RPS19, HIVEP2, AKAP9,
PALM2AKAP2, RPL36, RPL11, ALCAM, RPLP1, TFPI, RPL38, ANTXR2, RPS21, STAT1, TPT1, IFI16, MAML2, MAGI2, DCBLD2, RPL32, TGM2, JMJD1C, TANC2, SLFN5, PPFIBP1, BASP1, BACE2, FTL, DST,
MINDY2, RPL31, VEGFA, FBXL13, CEP350, COPZ1, TBC1D5, MAST4, BPTF, RBMS3, DSG2, DPYD, RPS29, PTPRM, IFIH1, MACF1, GPHN, RPS12, YBX3, RPL28, ECE1, KDSR, ATP5MC2, FNBP1, NIPBL,
RALGAPA1, GALNT2, NRG1, UBXN4, ITPR2, HLA-B, GOLGB1, CANX, RPL9, STC1, RPS8, ACTR2, VPS13C, FER, RPS13, KIAA1217, WDPCP, CHD1L, TM4SF1, LTBP1, RPLP2, LGALS1, FNIP1, ZNF638, SH3GLB1
